Gene list: BRD-A10420615_-666_MCF7_24.0_h_10.0_um
Species: Homo sapiens
Database: Harmonizome dataset LINCS L1000 CMAP Signatures of Differentially Expressed Genes for Small Molecules
Set type: small molecule perturbation
Association: gene-small molecule associations by differential expression of gene following small molecule perturbation
Measurement: gene expression by L1000 assay

Increased expression (117):
1060P11.3, ACAT2, ACLY, ACSL1, ADGRG2, AGR2, ALDH1A3, ALDOC, ANKRD10, AQP3, ASNS, ASS1, BEX1, C1R, C1S, CACNA2D2, CD46, CEACAM5, CFB, CHAC1, CHGB, CLIC4, CSRP1, CST3, CYP51A1,
DCLK1, DDIT4, DEGS1, DHCR24, DHCR7, DHRS7, DNAJB9, DNAJC12, EBP, EDEM1, EFNA1, ELOVL5, ELOVL6, ENO2, EPHX1, ERG28, FADS1, FADS2, FDPS, FGFBP1, G0S2, GANAB, GLRX, GNAS, H2BC21,
HACD1, HERPUD1, HMGCR, HMGCS1, HOOK2, HSD17B7, IDH1, IDI1, IFITM1, IGFBP2, IGFBP5, INSIG1, KDSR, LDLR, LIPA, LSS, MMP7, MSMO1, NEFL, NLGN4X, NPY1R, NSDHL, NUPR1, OLFM1, OLFM4,
PCK2, PCSK1, PCSK6, PENK, PHGDH, PNMA2, PRAF2, PRDX2, PRUNE2, PSAT1, REEP1, RETREG1, SC5D, SCD, SCG2, SCNN1A, SERPINE2, SERPINF1, SEZ6L2, SLC1A4, SLC2A6, SLC38A2, SLC7A11, SLC7A5, SQLE,
SREBF2, STXBP1, SV2C, SYT1, TAC1, THBS2, TIMP1, TRIB2, TRIM2, TSC22D1, TSC22D3, TSPAN1, TSPAN31, TSPAN7, WARS1, WASF1, WIPI1

Decreased expression (19):
- AGPAT5 (1-acylglycerol-3-phosphate O-acyltransferase 5)
- ANPEP (alanyl aminopeptidase, membrane)
- BTG3 (BTG anti-proliferation factor 3)
- BUB1 (BUB1 mitotic checkpoint serine/threonine kinase)
- CCDC85B (coiled-coil domain containing 85B)
- CDC42 (cell division cycle 42)
- DLGAP5 (DLG associated protein 5)
- DMD (dystrophin)
- EGFR (epidermal growth factor receptor)
- ENPP2 (ectonucleotide pyrophosphatase/phosphodiesterase 2)
- MYBL2 (MYB proto-oncogene like 2)
- MYBPC1 (myosin binding protein C1)
- NUSAP1 (nucleolar and spindle associated protein 1)
- PDGFC (platelet derived growth factor C)
- PLK1 (polo like kinase 1)
- RGS1 (regulator of G protein signaling 1)
- SORL1 (sortilin related receptor 1)
- SOX9 (SRY-box transcription factor 9)
- TCF4 (transcription factor 4)
